Organism: Homo sapiens
Source: Harmonizome dataset CM4AI KOLF21J CRISPRi Gene Perturbation Atlas
Set type: gene perturbation
Association: gene-gene perturbation associations by differential expression of gene A following perturbation of gene B
Measurement: gene expression by RNA-seq

Increased expression (310):
CARD9, ABCG5, DNAJC22, CDC20B, TSKS, SBSN, P2RX2, IL6, PIK3IP1, GABRR3, CYS1, DHDH, GUCY1A1, F13A1, SCT, GNL1, LRRTM2, CXCR2, EPO, DEPDC7, CIMAP2, HTR3E, GBA3, PTAFR, MSX1,
KRTAP5-11, TEX53, GABRD, LAMA4, TEKT3, MYOT, FAM177B, STBD1, CDKN2A, GJD2, TUBB8, C7orf57, SULT1A4, LIN37, GPR22, MSC, CHRNB4, LILRB3, C19orf67, ADH1A, MYOM3, IL1R1, TTLL2, ANAPC11, SOWAHB,
TBATA, TAS2R19, RASSF6, OVCH2, HMX2, GATA3, LOC105378220, NMUR1, CNGA3, CSF1, LYNX1, PABPC1L2B, RFPL3, PLEK2, BEST3, C3orf22, PCDH9, TNS4, ROPN1, MYL6B, LTF, SLC22A6, CATSPER4, TACSTD2, AKAP3,
LOX, CFHR3, ABCC9, GZMM, SLC6A2, CARD16, RPL41, JAG2, SLC26A4, LBHD1, OR2A5, IDO2, PSAPL1, SCN10A, C10orf67, MAG, CXCL14, SIM2, ACOT1, TMEM229A, ATP13A4, PTTG2, HPCAL4, SCN2A, TM4SF1,
C1QTNF4, SERPINE3, HYAL1, OR10A6, PROB1, OR2AG2, CCL5, TMEM100, HBA1, SLC22A13, PKP1, TNNI2, SLC46A3, KLRF1, PRRT2, TNFRSF6B, EPS8L3, MUC6, ZFP57, PON1, FOXA2, SLC35G5, TNNI1, BMP8B, CCDC154,
ODAPH, CLEC20A, F11, FAM163A, KLF5, ADAM7, CHST1, SLC47A2, C16orf78, CBX8, PLPP4, PLAAT4, CXCR6, KCNK3, ABCG8, CLC, RNF112, SEPTIN5, BCL6B, CERS3, RAB6D, GPR12, THTPA, KIAA2013, IHO1,
SPATA45, LHX2, RGS4, RIBC1, EFCC1, LAMB3, FAM90A11, MB, GJC2, GOLGA8K, RAD9B, OR4D1, IRF2-DT, LOC124906010, CLEC18C, PCDH19, PCDH12, SPAAR, ITGA10, RBM24, GDPD4, GDPD3, XIRP2, CFAP97D2, CATSPERT,
RNASEL, AMDHD1, ANO3, APOBEC3H, SRGN, SYTL3, SLC51B, CACNA2D4, CHAD, TMEM86A, ADGRG3, LMNTD1, TMEM215, PFKFB1, F5, NR2F1, TNIP3, FGF4, MEIG1, ZNF705D, BDKRB1, CD226, AOC1, RERGL, CYP2C19,
MT1A, DYTN, IL17REL, GNGT2, G0S2, CFAP65, LIG4, MBOAT4, CABP5, CHMP2B, APOH, CMTM2, VAX2, GPR33, VN1R1, SAPCD1, MT3, POTEJ, TSPAN32, SFN, HSPB2, CCER2, IFNLR1, KCNAB3, OSER1,
TIPRL, NEK5, PBX2, POMP, C22orf39, STX8, KALRN, DRAXIN, HAPSTR1, ZFP62, TPO, PMPCA, PLBD1, NR2C2AP, RPLP1, IGSF9B, SLC25A1, POMGNT2, KANK2, NISCH, RABAC1, ADAM33, CBY3, PCDHA5, KHDRBS1,
NCKAP5, RNF215, OXLD1, SUPT5H, JCAD, ZFYVE16, NAP1L1, NAA20, AARS1, C11orf58, CDC6, HMCN1, RPS8, SRBD1, PABIR2, LAPTM4A, PLCG1, PHF5A, SCRIB, LMBR1, AURKB, FRMPD4, PPDPF, SAP30, ZNF782,
ORMDL1, SLC60A2, GNAI1, UBTF, LAMTOR5, TRIM62, RPP14, DYRK4, HERPUD1, RAPGEF4, RRAS2, TSPAN3, NBEAL2, NQO2, ABHD11, PARP11, PDE2A, SCAND1, NEK2, NABP2, LIN9, SUCO, NPRL2, PHF20, PES1,
EVL, WEE1, VAMP3, RPL10, H2BC4, USP16, SNCA, RABL2B, ARSJ, ZNF707

Decreased expression (156):
ADGRB1, MUC19, KIAA0319L, RHBDF1, TTC39A, THAP7, AIFM3, NELL2, PTOV1, ANGPT4, DCLK3, CES3, FBXO6, TRPV5, CCR10, HIGD1B, CFAP221, REEP6, TP53INP2, TIE1, GRIN2C, LONRF2, WNT5B, ADAM8, EFHB,
WDR37, TERB1, SLC17A6, C2, SH3BP2, C11orf42, MIF4GD, CRACDL, TBKBP1, CABCOCO1, PDE1A, PDE1B, PKIB, ZNF630, RHCE, CDK20, OR6A2, IL18, FANK1, EID3, ASXL3, DPEP3, RPS6KA4, RAB35, ZNF143,
RTN4IP1, NUP93, CCDC174, NDUFS4, TIMM29, ASAH2B, KCNK17, VGF, CLVS1, PTAR1, MTM1, PPIL6, CPNE4, DNHD1, TIMP4, SPINK2, CHRNA4, DOC2B, PUS1, ARHGEF35, BPNT1, GPR63, PDE4DIP, FBXO2, CRY1,
HMGXB4, SLC4A11, NDUFAF2, TRIB3, RCBTB1, PKD1L2, ECPAS, NFKB2, GLS, NEDD9, CPNE8, EFNB3, GPR75-ASB3, TSPYL5, DTD1, ZBED8, EDEM3, ZNF773, MTPAP, PLPP1, HSPA12B, ACAP2, ABHD17C, DLL3, NAIP,
C10orf95, VIPR2, LRRC75B, FUT1, SLC46A1, FUT4, GOLPH3, TMEM187, TMEM234, RAB3IL1, CLEC2L, TTLL5, GRIK2, SAV1, SLC39A11, FOXO3B, COL24A1, ATP11C, UBR1, FAM131B, FBXW2, SYT14, CAPN7, PTPN4, MTX3,
MIEN1, NOP53, SLC66A2, RAPGEF1, MEX3C, HPS1, VPS9D1, HNRNPA0, HEXA, NEK9, ZFP82, ZNF621, YIPF5, PHYH, MMP26, DRC3, ENPP4, PLXNA4, EEF1AKMT1, BACE2, AJAP1, APP-DT, CNTN3, ERP44, NOXA1,
ZNF823, GNAL, FBXO11, HEXIM1, EGFR, SLC25A15

Set: CSPG5
chondroitin sulfate proteoglycan 5 (neuroglycan C). The protein encoded by this gene is a proteoglycan that may function as a neural growth and differentiation factor. Several transcript variants encoding different isoforms have been found for this gene. [provided by RefSeq, May 2011] (NCBI Entrez Gene Database, 10675)
